Organism: Rattus norvegicus
Source: Enrichr library DrugMatrix
Set type: genes differentially expressed in rat or human cells and tissues after a compound
Resource: https://ntp.niehs.nih.gov/drugmatrix/

Up-regulated or higher (365):
Abra Acaa2 Acadl Acadm Acads Ackr3 Acot13 Acsl1 Acss2 Actn2 Actr10 Acy1 Adamts1 Aifm1 Akap17a Akr1a1 Aldh6a1 Alkbh3 Amfr Amhr2 Anapc5 Ankrd13c Anp32e Ap1s2 Ap2m1
Ap3m1 Apoo Arf4 Arl6ip5 Arl8b Asb8 Atf3 Atp5f1c Atp5f1d Atp5mc1 Atp5mc2 Atp5pb Atp5po Babam2 Bag1 Bckdhb Bckdk Bmal1 Btbd1 Btg2 Bzw2 C1qbp Calm2 Calm3 Canx
Casq2 Cavin1 Cavin3 Ccdc141 Ccn2 Ccng1 Ccni Cd48 Cd74 Cdk11bl1 Cdkn1a Cebpd Chmp5 Chordc1 Chpt1 Ciao2b Cidea Ckm Clk4 Clpx Cltc Cnn3 Col2a1 Col4a1 Col5a3
Col6a1 Copb2 Cops2 Cops6 Cox5a Cox6a2 Cox7b Cpt1b Cpt2 Cr1l Cryab Cs Csde1 Csrp1 Cstb Ctbp1 Ctla2a Cul3 Cycs Dab2ip Dcn Dctn5 Dcxr Decr1 Dennd2b
Depp1 Dhrs7c Dnaja2 Dynll1 Ece1 Echs1 Ednra Ehd4 Eif2s1 Eif4e Eif5 Eif5b-ps1 Eln Emc10 Enpep Esam Esd Ezr Fabp4 Fahd2a Fam120a Fbxo11 Fermt2 Fh Fhl1
Fhl2 Fitm1 Fundc1 Fyttd1 Fzd5 G3bp2 Gask1b Gja1 Glul Gnpat Gpbp1 Gpc1 Gpcpd1 Gstp1 Guk1 Hdac5 Hibadh Hmgn3 Hnrnpk Hp1bp3 Hspa4 Hspa5 Hspb3 Hspb8 Hspe1
Htra3 Ibsp Ier2 Ifngr1 Ifrd1 Immt Inha Inpp5a Ints14 Itgb1 Ivd Jup Kank1 Kat2b Klc1 Klf4 Klhl41 Lamb2 Lamtor2 Ldb3 Ldha Ldhal1 Ldhb Lgals3 Lgalsl
Lrg1 Lsm5 Lum Lypla2 Mapk6 Mavs Mdh1 Mdh2 Mfn2 Mgp Micos10 Mims1 Mknk1 Mlip Mmp14 Morc3 Mpc1 Mrfap1 Mrpl41 Mrps16 Mrps35 Mrps7 Mtmr6 Mtx2 Mylk3
Nap1l4 Napa Ndfip1 Ndrg4 Ndufa10l1 Ndufa5 Ndufb10 Ndufs6 Ndufv2 Nek9 Nexn Nme2 Nudt4 Pccb Pde4dip Pdia3 Pdk2 Pdk4 Pdlim3 Pecam1 Per1 Pfkm Pgam1 Pgk1 Phb2
Phpt1 Pitpnb Pitrm1 Pklr Plat Plcd1 Plcg1 Plekhg5 Pln Plpp3 Pmpca Polr2f Ppm1b Ppp1cb Ppp1r3c Ppp2ca Ppp2cb Prps1 Psma4 Psma5 Psma6 Psmb3 Psmc5 Psme2 Ptpn11
Pts Pxmp2 Pyroxd2 Qki Rab11a Rab5if Rack1 Raly Ran Rbis Rbm10 Rbm18 Rcan2 Rexo4 Rgs2 Rgs5 Rhot1 Rmnd5a Rnasek Rpl10 Rpl10a Rpl23 Rpl39 Rps11 Rps15
Rps20 Rps6 Rps8 Rpsa Rrad Rraga S100a9 Scamp1 Scp2 Sdcbp Sdhd Selenow Sik1 Slc12a7 Slc16a1 Slc25a3 Slc25a36 Slc25a4 Slc2a4 Slc30a9 Slc35f5 Slc38a2 Slc4a3 Slco2b1 Smim7
Smpd1 Snrnp27 Snrpb Snw1 Sod2 Sorbs1 Sorbs2 Sparc Sparcl1 Spcs3 Spink8 Spop Srsf11 Ss18 St3gal6 Stau1 Stau2 Sub1 Sugp2 Sulf2 Swi5 Sypl1 Tagln2 Tceal8 Tcp1
Tcp11l2 Tfam Tgm2 Tigar Timm10 Tm9sf2 Tmed2 Tmem14c Tmem65 Tmod1 Tmpo Tnfsf12 Tnni3k Tob2 Tor1aip1 Tpd52l1 Tpm1 Tpt1 Trappc2 Trim35 Tsc22d1 Tsc22d3 Tspan3 Tspan8 Txnip
Ube2b Use1 Usp28 Vdac2 Vegfb Wbp1l Wdr13 Wls Xirp1 Xpo7 Ybx1 Ybx3 Zfand6 Zfp330 Zfp36l1

Down-regulated or lower (235):
Abcf2, Abtb2, Acp6, Acta1, Ada, Adora3, Adprhl1, Adprs, Ahdc1, Alas1, Alas2, Alpk3, Apoa1, Apoe, Araf, Asic3, Atp5f1a, Atp5mc3, Atp5mf, Baat, Bach1, Banf1, Bcas2, Bpgm, Btf3,
C18h18orf32, Capn15, Cavin2, Ccnt2, Cd36, Cdc42, Chchd3, Chd4, Chst10, Clic2, Col4a5, Col6a3, Commd9, Cops9, Copz2, Coq10a, Cox10, Cox14, Cox8b, Csrp3, Cxxc5, Dapk1, Ddx24, Ddx6, Dennd5a,
Dlc1, Dmac1, Dnajc15, Dsp, Dusp2, Efnb3, Etfb, Fabp1, Fabp2, Fam111a, Fmc1, Fth1, Fuom, Gadd45a, Gclm, Gda, Gfm1, Ghdc, Glod5, Gnb1, Gpha2, Gpx3, Grpel1, Gsta2, Hadh,
Hadhb, Hand1, Hdac7, HIAT1, Hipk2, Hmga2, Hopx, Hprt1, Hrc, Hrg, Hspa8, Hspb6, Id1, Id3, Idh3g, Il16, Inhbe, Insig2, Irf9, Isg20l1, Isyna1, Itgb1bp2, Itm2c, Kansl3, Kcna2,
Kcnt1, Kgd4, Khk, Pnp, Kmt2b, Kti12, Lamp1, Lias, Lmod2, Luc7l2, Mag, Map1a, Map2k5, Map3k12, Mbd3, Mcrip2, Med1, Mgat3, Mmp2, Mpp1, Mrpl15, Mrpl18, Mrpl42, Mrpl53, Mrps12,
Mrps23, Mrps5, Msl2, Mtch2, Mtm1, Myadm, Myl3, Naxe, Ndufa3, Ndufb11, Ndufb8, Ndufs2, Ndufs7, Nlgn2, Nnt, Notch1, Nptxr, Nrep, Obscn, Pabir1, Pacsin3, Pcmtd2, Pecr, Penk, Perp,
Pgap6, Phlda1, Phospho1, Pla2g5, Plec, Pnpla2, Polr2c, Popdc2, Ppa1, Ppp1ca, Ppp1r18, Ppp2r1b, Prap1, Prdx2, Prph, Psma2, Psmb10, Psmb7, Psmd3, Psmd4, Rarres2, Rbmx, Retsat, Rexo2, RGD1561181,
RGD1563521, Rhobtb2, Rnf10, Rnps1, Rpl32, Rpl6, Rps10, Rps17, Rps19, Rps3a, Rrp7a, Rtl8a, S100a4, Sar1b, Sars1, Schip1, Scn4a, Sdhb, Serbp1, Sert1, Sf3b2, Sh3bgr, Sirt5, Slc4a1ap, Sln,
Slpi, Smad5, Sox18, Sptbn1, Stard7, Stmp1, Dst, Tacr1, Tceal9, Tcf4, Thada, Tle5, Tln1, Tln2, Tmcc2, Tmem256, Tmem38a, Tmem82, Tnks2, Tnni3, Tns1, Trim28, Tsc22d4, Tubb4b, Txn1,
Uqcc2, Uqcrc2, Uqcrh, Vps25, Vps51, Wbp2, Wsb2, Ypel3, Zdhhc4, Zfp219

Gene list: Zidovudine-1540 mg/kg in Corn Oil-Rat-Heart-3d
